Organism: Homo sapiens
Source: Harmonizome dataset Carcinogenome Chemical Perturbation Carcinogenicity Signatures
Set type: small molecule perturbation
Association: gene-small molecule perturbation associations by differential expression of gene following small molecule perturbation
Measurement: gene expression by L1000 assay

Increased expression (28):
- E2F2 (E2F transcription factor 2)
- INPP4B (inositol polyphosphate-4-phosphatase type II B)
- P4HTM (prolyl 4-hydroxylase, transmembrane)
- EPHA3 (EPH receptor A3)
- PLCB3 (phospholipase C beta 3)
- PACSIN3 (protein kinase C and casein kinase substrate in neurons 3)
- WASF3 (WASP family member 3)
- IKBKE (inhibitor of nuclear factor kappa B kinase subunit epsilon)
- CCNF (cyclin F)
- UBQLN2 (ubiquilin 2)
- MLLT11 (MLLT11 transcription factor 7 cofactor)
- CHAC1 (ChaC glutathione specific gamma-glutamylcyclotransferase 1)
- GPATCH8 (G-patch domain containing 8)
- EPHA5 (EPH receptor A5)
- PSORS1C1 (psoriasis susceptibility 1 candidate 1)
- KCNH1 (potassium voltage-gated channel subfamily H member 1)
- ZNF415 (zinc finger protein 415)
- SLC18A3 (solute carrier family 18 member A3)
- CHMP6 (charged multivesicular body protein 6)
- DIPK1A (divergent protein kinase domain 1A)
- GRTP1 (growth hormone regulated TBC protein 1)
- UNC119B (unc-119 lipid binding chaperone B)
- LOC122526780 (uncharacterized LOC122526780)
- SOCS2 (suppressor of cytokine signaling 2)
- ITPKA (inositol-trisphosphate 3-kinase A)
- H2BC6 (H2B clustered histone 6)
- B3GALT2 (beta-1,3-galactosyltransferase 2)
- PLA2R1 (phospholipase A2 receptor 1)

Decreased expression (26):
- NUP85 (nucleoporin 85)
- CCDC86 (coiled-coil domain containing 86)
- NRIP1 (nuclear receptor interacting protein 1)
- LSM5 (LSM5 homolog, U6 small nuclear RNA and mRNA degradation associated)
- HMGCS1 (3-hydroxy-3-methylglutaryl-CoA synthase 1)
- OXA1L (OXA1L mitochondrial inner membrane insertase)
- UGDH (UDP-glucose 6-dehydrogenase)
- PPP2R5E (protein phosphatase 2 regulatory subunit B'epsilon)
- RNF167 (ring finger protein 167)
- GRB2 (growth factor receptor bound protein 2)
- KCTD2 (potassium channel tetramerization domain containing 2)
- TCFL5 (transcription factor like 5)
- PCNA (proliferating cell nuclear antigen)
- PRPF19 (pre-mRNA processing factor 19)
- TUBB6 (tubulin beta 6 class V)
- MRPS7 (mitochondrial ribosomal protein S7)
- NT5C (5', 3'-nucleotidase, cytosolic)
- GAB2 (GRB2 associated binding protein 2)
- ZMIZ1 (zinc finger MIZ-type containing 1)
- ATP6V0B (ATPase H+ transporting V0 subunit b)
- TEX10 (testis expressed 10)
- NAT9 (N-acetyltransferase 9)
- MRPL58 (mitochondrial ribosomal protein L58)
- LDHD (lactate dehydrogenase D)
- CCP110 (centriolar coiled-coil protein 110)
- HEATR6 (HEAT repeat containing 6)

Gene set: CRCGN013_HEPG2_24H:N02
chlorobenzene 19.8 um perturbation at 24 h in HEPG2 (Carcinogenome)
